Perturbed factor: ATOH8 (DataSet_03_019)
Organism: Homo sapiens
Source: KnockTF
Method: differential expression after knockdown or knockout of a transcription factor or cofactor; direction is not given

Most changed genes, in the source's order (500):
FABP3 TUBB2B C5orf46 CDC6 ZNF367 SYNGR3 CCDC190 ASF1B DTL APLN LOC728392 PBK CRYAB CLIC3 SHCBP1 NCAPH RGS4 PROM1 CNN1 KIF18A ANGPT2 RHPN2 FGF2 SKA1 ANLN
UHRF1 CD14 SPC25 TAGLN SELE RRM2 CEP55 SLC2A3 DACT1 GLIPR2 CNN2 ACTC1 CDC20 ORC6 PRC1 HJURP MCM10 CLDN1 SLC7A5 CCNE2 DEPDC1B NDC80 CCDC81 RAD51AP1 RACGAP1
CENPM KIT PLEKHG1 CKAP2L KIF4A EEIG2 LOXL1 MKI67 P3H2 BUB1B NUF2 BRIP1 BARD1 CDCA8 SSTR1 PLK4 C12orf75 CCNA2 CYP4X1 C2CD4A TTK TM4SF18 IL7R DCP1A HMMR
FDXR UBE2C FAT1 LRRC4 KIF15 TUFT1 DEPDC1 UBE2T TPX2 FEN1 HTR2B TMEM97 SLC16A7 CDCA5 POLE2 CSGALNACT1 GINS1 RPL22L1 HLX RBM38 KCTD16 OIP5 NRGN POLR3G GPRC5A
CD34 KIF18B MCM2 MYBL1 NEXN CDC25A RPL39L KCNMB1 ZWINT BIRC5 NCAPG2 BLM AQP1 NEK2 TRIP13 APOBEC3B MIB1 TK1 ATAD2 CKS1B KRT80 C11orf96 ADPRS CXCL1 DNA2
NCAPG ANXA4 GBP1 MELK IL17D CXCL3 HSPA2 GIMAP4 KIF11 SPIN4 GNE AKT1S1 DLGAP5 BEX1 STC2 CDK1 CENPH CHSY3 TPD52L2 YWHAZ TCF4 HPSE CDC45 EXO1 PLXNA2
KIFC1 KPNA5 RSPO3 TSPAN2 SLCO2A1 AURKB NID2 WDR76 SNAI2 PLAU TMEM106B RAB23 UBASH3B KIF20A CLTB SLC46A3 PLVAP FBXO5 CDCA2 NRM PYCARD SLC27A3 ZNF804A LETM2 CLDN5
CENPE ZNF516 ITGB3 NEIL3 ADAM23 KIF2C TCF19 DDIT4 GMNN CDK2AP2 CBX5 ADGRF5 MICB NUSAP1 BDNF VPS25 CCNB1 STK38L PHLDA1 CLMB IMPA1 EGR1 BLCAP FANCI ZNF593
TCEAL7 E2F7 KIF14 RAP1GAP2 KATNAL1 TMEM47 CDKN3 PKIA UBE2S SACK1D MAD2L1 ITGA2 CARM1 MYBL2 GPC5 SEMA5A N4BP3 CDCA3 KIF20B DUSP6 PRIM1 AMPH PLA2G15 P2RX7 ERCC6L
EPHX4 MXD1 KCNN2 COL21A1 MYL9 COX7A1 KITLG PLK1 HMGCS1 PIM1 THG1L GET4 DUSP3 TOP2A MCM6 C5orf34 BTG2 KRT18 PLEKHG4 TGFBI GPR160 PDE7B MCM5 IL1RAP MYO5C
LMCD1 HOXA1 FRAT1 TSPYL5 CDC7 PRR15 FOXM1 STIL FAS CRELD2 SERTAD2 SELP NEGR1 ANGPT1 PHF19 ASPM KLHL6 PLK2 ATG4D RGS7 SMAD1 NAP1L5 EXOC2 KANK3 CENPK
PSRC1 CD274 PDE1C SESN1 NRK MED20 STK3 ERI1 FNIP2 MND1 PODXL DSN1 ICAM3 BAMBI TRIM59 NRIP3 H2BC12 BCL7A POP1 DIAPH3 MAL2 ADAM10 SKA3 NLRC3 RAD23A
NOTCH2 MCM4 FSTL3 SHISA3 HEY1 TACC3 BRI3BP ARRB1 GLRB SPAG5 NAP1L3 POLA1 GLCE ZNF850 SERINC5 IFI6 PDCD1LG2 LSS SGO2 PUDP LDAF1 MCAT ACAT2 VAT1L PI4K2A
MGRN1 CYYR1 GTSE1 ATOH8 IL15 SNRNP40 LXN NARS2 CABLES2 CCRL2 DHCR7 CSRP1 SIRAL2 WNK3 TGFB2 TROAP MXI1 CENPV VCAM1 DNMT1 SGPP1 BRCA2 F2RL1 CSF2RB LIMA1
ABHD3 DYSF PLS1 ARL6IP1 SLC4A11 SPECC1 MALL PSMC3 KNTC1 SYT11 NAT10 EGFL7 B4GALT7 ACYP1 SGCG HOXD8 PHGDH HMOX1 ROMO1 PRIM2 HAUS8 HK2 MAPK13 TPST1 IGFBP3
ANKRD1 HMGCR PEG10 PPP6C RFC3 KCNJ2 LMNB1 ACVR2B CRHBP EVI2B MAPKAP1 TLR1 FOXN3 RFC4 ADORA2B KIF23 EGLN1 MIGA1 TGFB1I1 MYOZ2 CD46 POLQ JAM3 GINS3 CENPF
MYO1B MDK KIAA0319L TNFRSF1B AURKA MAZ SPOCD1 DUSP5 CCDC28A PANX1 PLPP3 IGFBP2 MEST ADGRG1 MASTL VGLL3 GIMAP6 MYADM TMTC2 NFIA UAP1 RANGRF SH3KBP1 KCTD18 PTTG1
GPR137B SUSD5 ZNRF3 LPIN2 HOXB7 DDR2 SPRED1 NUCB1 LOC93622 CDCA4 LRRC57 ATP11B GPAT2 ORC1 DNAAF9 TUBB2A FLNC TCFL5 CENPW GLIPR1 IL32 INPP4B KLHL15 TFPI2 TTYH3
PWWP2A SORBS1 UAP1L1 ZNF93 E2F5 HYAL2 TRIM6 PRTFDC1 COG6 PDGFC RWDD2B CSRNP1 RRM1 ZSCAN16 SYNC ITGB5 SLC7A2 FURIN SNX27 HABP4 ADM SCG5 SLC9A6 MYD88 SEPTIN8
PPAT CENPN JAZF1 MAP3K5 JMY OSBPL8 MAVS AZIN1 TSPYL4 RBM3 LDLR ETV4 MLLT11 KIF21A TRO EFNA1 CCNF CHEK1 APOLD1 PPP1R14B ARHGAP19 ELOVL6 N4BP2 NFIC GRN
